Organism: Homo sapiens
Source: Harmonizome dataset Carcinogenome Chemical Perturbation Carcinogenicity Signatures
Set type: small molecule perturbation
Association: gene-small molecule perturbation associations by differential expression of gene following small molecule perturbation
Measurement: gene expression by L1000 assay

Increased expression (24):
E2F2 CYCS CHN1 PRR15L ADRB2 NUDT9 RPP38 INPP4B P4HTM DYNLT3 MOK CXCL2 ABHD6 MLLT11 GSTZ1 SNAP25 STXBP2 GATA3 EVL CDPF1 ZNF589 LCN2 DDX39A IKBKE

Decreased expression (20):
DNAJA3, CCDC86, VAT1, NT5DC2, HACD3, LDHD, THAP11, PPP2R3C, NGRN, TARBP1, FASTKD5, DERA, RFC2, NUP62, TM9SF3, FGFR4, FOS, EGF, SLC35F2, SESN1

Set: CRCGN012_HEPG2_24H:H11
BRD-K88965984 2.5 um perturbation at 24 h in HEPG2 (Carcinogenome)
